Organism: Homo sapiens
Source: CM4AI KOLF21J CRISPRi Gene Perturbation Atlas, Harmonizome

Up-regulated genes (270):
CSPG5 NXPE1 LGALS2 MUC5B SLFN5 KCNA2 ATP6AP1 FOCAD TDRD9 DDX60 EGR2 TRIM75 API5 DNAH10 ANGPTL6 NRG3 PLEK CDKAL1 PTGER2 ATP6V1B1 CYP2A6 PIK3R6 CHRNA1 FANCC WNT16
ELP5 AFF2 ABCA4 SLC38A11 WDR87 H4C6 ASB12 MST1R SPHKAP DEFB131B ZNF662 IL17REL XIRP1 HNF4A TUBA4B SLC8A3 OR1C1 PLRG1 OLAH TAS2R9 CDHR4 NEU4 SLC17A8 RNF125 ADTRP
EXOC3L4 LAPTM5 TRAM1 TRIM72 LPCAT2 VTN FCER2 TBX6 PRR18 KCNT1 VWA3A KCNA7 B3GALT6 PIWIL1 ICE1 COQ6 NAA11 CXCL13 HK1 KIAA1210 TAL2 FRMD5 ATP4B SAMD5 SENP1
CATSPER1 UGT1A8 PCDHB9 PAX5 MON1B MMP1 LYVE1 SMCO3 SNTA1 CLCNKA MYBPHL FADD POLB ZDHHC23 SLITRK1 GDPD3 RGS8 HSF4 GOLGA8M HSD11B1L MEIG1 RNLS SLC39A5 USP31 FGF6
TGFB3 WDFY4 PCDHGB4 USP29 PCDHB12 CCDC42 OR2J3 MPPED1 UNC45B MAGEA12 APOC2 ASCL2 KCNK2 PLAA MCFD2 FCMR CFAP107 CTSE CLEC6A NXF3 ASAH2 GALR3 TMEM192 F2RL2 TPPP3
C5AR2 RGP1 ACSM5 FGB LRIG1 SLC25A41 CTXND2 SORCS2 SPOCK2 CHRNA6 TMPRSS11D FMO2 PRKRA MMRN1 SEPTIN7 MYO1E KLHL33 PYGO2 FGF17 OTOF DRC2 GBP3 CPLX3 LAMP3 NOXA1
TMEM68 SPDYC RAB4B MRC1 MAB21L4 HRCT1 IGIP DNAJC22 OR2J2 ADCYAP1 DRD5 LOC114841035 TMEM217 TTLL2 CRYBB2 PRRT2 SERINC4 TFAP2A INSYN1 ELAVL1 TBX3 XPO1 GH1 TIMM17B KLRC1
F5 MMP10 PAFAH1B2 SLC22A16 PARP3 POSTN RIMBP2 DYNC2LI1 OR10A4 OXT CARD19 PLXNB1 ZCCHC12 SLC5A10 GPR26 MRFAP1L2 EIF3CL TRIM71 ECM1 ABTB1 MBNL2 HBP1 SPIRE2 MYZAP C2CD4B
REG1A SOAT2 MORN5 NHLRC1 FAM180A MTMR14 CCDC190 DRD2 FAM156B RGR EBLN2 MCMBP GSG1L2 MMP17 KLK11 ABCC9 ANP32A GFRA3 SERPINA12 IL6ST CXCL14 SLCO6A1 PCDHGA7 WFDC11 NOS2
TMEM151A NLRP14 LVRN ADGRG7 GAL3ST2 GYPB BTN3A3 COL12A1 TAS1R1 OR14A16 DGAT2L6 CPN2 PGLYRP2 MYMK OR56A4 SPAAR CR1 TRNT1 HES7 CKB RNASE9 SYTL4 GGT6 SP7 VMAC
SLC25A51 CEACAM20 ADAM18 TMEM64 ZKSCAN1 FUT3 ZAR1 ZC3H12D TPRX1 AMER2 PCDHGA2 MSANTD3 ETF1 FADS1 AGAP2 ATOH8 CTRC FREY1 GDE1 FUOM

Silenced gene: ZMYM5
